Organism: Homo sapiens
Source: Enrichr library HDSigDB Human 2021
Set type: gene signatures collected for Huntington's disease research
Resource: https://www.hdinhd.org/

Genes (13):
- DEPDC7 (DEP domain containing 7)
- DDIT4L (DNA damage inducible transcript 4 like)
- CRYM (crystallin mu)
- MC4R (melanocortin 4 receptor)
- SAMD3 (sterile alpha motif domain containing 3)
- SEMA3C (semaphorin 3C)
- CORO6 (coronin 6)
- KCNS3 (potassium voltage-gated channel modifier subfamily S member 3)
- PTGFR (prostaglandin F receptor)
- LRATD2 (LRAT domain containing 2)
- STAC (SH3 and cysteine rich domain)
- QRFPR (pyroglutamylated RFamide peptide receptor)
- KCTD8 (potassium channel tetramerization domain containing 8)

Set: Markers Present In L5b Tph2 Glutamatergic Neurons PMID26727548
Study: PMID:26727548
